Organism: Rattus norvegicus
Source: Enrichr library DrugMatrix
Set type: genes differentially expressed in rat or human cells and tissues after a compound
Resource: https://ntp.niehs.nih.gov/drugmatrix/

Up-regulated or higher (323):
Cybc1, Tubb5, Akr1b1, Prkag1, Ccl5, Tln1, Rab11b, Polr2c, LOC100912041, Rab8b, P4hb, Gpx3, Tmbim6, Fcgr3a, Cmtm7, Smim29, Ifit1, Syk, Rexo2, Map3k12, Acp5, Psmd13, RGD1561181, Map2k5, Cox7a2l,
Ngdn, Nedd8, Acta2, Aph1a, Vim, Acyp1, Atp5f1d, Psmb7, Ywhag, Kel, Isy1, Adgre5, Erp29, Gstt3, Creg1, Myh9, Tbca, Sdhb, Kmt2b, Oxa1l, Dmac1, Glmp, Prdx2, Top1, Pdia3,
Clic2, Rpl39, Bcas2, Sec22b, Nedd4, Strn4, Nubp1, Lsp1, Trir, Sptbn1, Rnaset2, LOC641523, Zeb1, RT1-Da, Orm1, Bri3, Mob1a, Mbd3, Gnb1, Coa5, Hnrnpa1, Srsf5, Flna, Cotl1, Ppp1r18,
Slc48a1, Sp140, Capg, Lamtor1, Iah1, Stat2, Cd302, Ly86, Sft2d1, Psme1, Cd36, Dennd4b, Fmnl1, Unc119, Chd3, Tmem176a, Atp5mc2, Ppp1ca, Lbr, Cd63, Prg2, Ubl4a, Akr1a1, Atp5f1c, Mcm4,
Gstp1, Mat2b, Eif4e2, Clic5, Sparc, Slc45a3, Rgs19, Per1, Khk, C1qc, Gda, LOC100910973, Psmb10, Lgals3bp, Hck, Rarres2, Samm50, Cuta, Ncln, Ostf1, Tpm4, Pnrc1, Nherf1, Grn, Ctsc,
Stmp1, Fcna, Psmb9, Hmgb2, Dek, Myo9b, ARD1, Cd37, Myo1g, Ldha, Adamtsl2, Atp5po, Psma6, Id3, S100a4, Pnrc2, Pttg1ip, Arf5, Tns1, Ifrd2, Ndufs7, Bin1, Snx3, Clu, LOC685548,
Brd2, Dstn, Limd2, Csrp1, Rps19, C1qa, Psmd3, Ccr5, Bach1, Ddx6, Rraga, Plac8, Dynll1, Numa1, Ppan, Cnpy3, Unc45a, S100a9, Irf5, Ubr4, Kmt5c, Rheb, Bsg, Zfp410, Fbln5,
Npm1, Maf1, Aif1, Zcchc7, Rasa3, Vcam1, Itm2c, Ctdsp1, Cycs, Cyb561a3, Trrap, Adprs, Sae1, LOC685020, Gar1, Mesd, Kansl2, Il2rg, Ptp4a3, Hemgn, Trim28, Chd4, Degs1, Mrpl17, Lck,
Ctsz, Raly, Psmb3, Hnrnpf, Rpl12, Slpi, Pcna, Naxe, Gdi2, Dock8, Ucp2, Pold4, Cd48, Cops9, Cndp1, Ppp1cc, LOC498277, Apoe, Cc2d1b, Hmox1, Ap2m1, Pgls, Cavin1, Atp5mc3, Atp1b3,
Ercc3, Srrm1, Fam111a, Gga3, Git2, Eln, Lrp1, Arhgdib, Rpl10a, Tuba1b, Sdf2l1, Cdc42, Selenow, Copb2, Dazap1, LOC366772, Rhog, Hipk1, Shisa5, Sp110, Puf60, Ndufb8, Rps10, Tagln, Nop53,
Tmem222, Ubqln4, Rpl10, Pnp, Vps29, Ctss, Fbxw11, Jak3, Nudt21, Rnf114, Eif3g, Idh3g, Smad5, Psma1, Taldo1, Cdipt, Gtpbp2, Cabin1, Desi2, Tmcc2, Apoa1, LOC120101643, Bloc1s2, Prph, Pgghg,
Slc25a3, Srm, Selenop, Prdx1, Rack1, C1qb, Pik3cd, Col4a1, Npc2, Eif4a1, Ezh1, Hspa8, Pilrb2l2, Swi5, Ppp1r12c, Nsa2, Fbxl5, Dnase1l3, Rps15, Arap1, Kmt2e, Psmc2, Med15, Dhrs1, Sert1,
Psmc4, RT1-DMa, Pycard, Bcr, Isyna1, Arpc1b, Gypc, Serp1, Fermt3, Atp6v1c1, Tmem14c, Traf3ip3, Lamp1, Lat, Cxcl12, Atp5pb, Adamtsl4, Arhgap45, Cxcl10, Sar1b, Fcf1, Ppp2r1b, Ypel3

Down-regulated or lower (277):
Abhd8, Abi1, Adora3, Adsl, Akap17a, Alas2, Alpk3, Amfr, Ankrd10, Ankrd13c, Anp32e, Aqr, Arf4, Arl8b, Asic3, Asxl1, Atg12, Atp2b1, Atp5f1a, Atp6ap2, B3GNT1, Baat, Bnip3l, Brk1, Brox,
Btf3, Bzw2, C1h9orf40, C1qbp, Ca2, Capn15, Cblb, Ccl6, Ccni, Cd74, Cdc50a, Cdca4, Cdh1, Cdk11bl1, Cdkn2c, Cdr2, Cdv3l1, Ceacam9, Cggbp1, Chchd3, Chmp5, Chordc1, Churc1, Ciao2b, Cib1,
Cic, Cln8, Clta, Cltc, Cnot10, Cops2, Cr1l, Cs, Ctla2a, Cxxc5, Dapk1, Ddx21, Ddx54, Dhx38, Diaph1, Dnaja2, Dnajc9, Dusp7, Dync1i2, Dyrk2, Ece1, Eef1b2, Eif3h, Eif5b-ps1, Erap1,
Ewsr1, Faap24, Fam120a, Fam174a, Fam193b, Fam98c, Fcmr, Fmnl3, Fth1, Fundc1, Ghdc, Glod5, Glrx3, Glul, Gmfg, Gpbp1, Gpnmb, Gsta2, Haus4, HIAT1, Hif1a, Hk1, Hmbs, Hmga2, Hmgb1,
Hmgn1, Hnrnpk, Hnrnpm, Hrg, Hypk, Ikzf5, Il18, Ip6k1, Irf2bpl, Itpa, Jchain, Jmjd1c, Katnbl1, Kcna2, Kdelr2, Kmt2c, Krcc1, Lage3, Lamtor2, Lcp1, LOC120102456, LOC690109, Lsm5, Lyl1, Lypla2,
Man1a1, Marchf6, Marcks, Memo1, Mfn2, Mgat3, Mgp, Mier1, Minpp1, Mki67, Mmp14, Mmp2, Morc3, Mphosph8, Mrps5, Msl1, Msl2, Mta2, Mxd4, Ndufa5, Nek9, Nfe2, Cbfb, Nipsnap3a, Nme2,
Notch2, Nptxr, Npy, Nufip1, Nup210, Nup93, Otud4, Pabir1, Pacc1, Pan3, Papss1, Park7, Pcbp1, Pecr, Pgap6, Pld2, Pon2, Ppp1cb, Ppp4r3a, Prps1, Prr13, Psma5, Psmb4, Psmd2, Ptcd3,
Ptpn11, Ptpn6, Pts, Qki, Rab5if, Racgap1, Rai14, Ran, Ranbp9, Rapsn, Rassf5, Rbbp6, Rbbp7, Rbis, Rbm10, Rbm25, Rbm3, Rbm39, Reck, Rere, Rita1, Rnase4, Rnf10, Rnpc3, Rpl13a,
Rpl35a, Rpl6, Rps3a, Rps5, Rps7-ps20, Rps8, Rrp7a, Rsad2, Runx1, Sars1, Scn4a, Sdcbp, Secisbp2l, Selenof, Serbp1, Serpini2, Sf3b3, Sh3bgrl3, Shmt2, Skap2, Slc30a9, Slc40a1, Slc7a12, Smap2, Snrnp27,
Snrpb, Snrpel1, Son, Spon2, Stard7, Stk38, Stmn1, Stt3b, Syvn1, Tacc3, Tacr1, Tagln2, Tardbp, Tceal8, Tcf7, Tcp1, Tfrc, Tgoln2, Timm10, Trappc13, Trim27, Trim5, Trnt1, Tsc22d4, Tspan3,
Tubb4b, Txn1, Uba2, Ube2j2, Ubl3, Uhrf2, Uqcrh, Urod, Vamp4, Vdac2, Vdac3, Vdr, Vegfa, Vps51, Vps72, Wdr1, Wdr13, Xpo7, Ybx3, Ywhae, Zc3h15-ps3, Zc3h7a, Zfand6, Zfc3h1, Zfp36l1,
Zfp638, Zfp644

Set: Lead (II) Acetate-200 mg/kg in Saline-Rat-Spleen-1d
